# C7orf25

Organism: Homo sapiens
Source: CM4AI KOLF21J CRISPRi Gene Perturbation Atlas, Harmonizome

Up-regulated genes (211):
KCNJ1, PLEKHF2, NOX1, LONRF3, HRCT1, CALML6, RNF227, DPEP2, PCYOX1, ENPP3, SCN2B, PTH1R, NXPE1, KLK11, SPINT3, HUS1B, MRC1, RSPO1, ASB4, PTPA, ABCC12, ITPKA, CSAG2, SMYD3, SORT1,
ABCC9, KRT14, ZNFX1, GLRA3, NIPSNAP1, MRGPRX3, SLC60A2, REG4, MDN1, ZBP1, AMER2, C1GALT1C1L, AWAT1, STARD3, TES, DNAAF9, MGAT4C, PLGLB2, ARAP2, AFAP1, SCNN1B, MILR1, MYOC, PRDM16, OTOF,
WNK4, OR2L2, ASGR2, ABL2, FPGS, KIF3A, TIAM2, FUCA1, ERBB3, PCDHGA4, SPDYE8, SPNS3, SEMA3A, TM4SF1, RCSD1, GATA4, ERFE, CFAP47, FANCM, LATS2, CAMK2B, FMOD, LRRC32, NR1H4, P2RX2,
SLC36A2, TRIM10, GK3, TGM6, HAO2, GNA15, BCL11A, FCRLA, ADAP1, GLUD2, TNN, SAPCD1, PCDHB13, USH1G, SLC22A9, NPIPA9, EN1, LAMB4, BCL2A1, TPO, SPINT4, TMEM89, CERKL, TMEM132C, INSM1,
TMEM176A, OPCML, TNFSF4, PCM1, ODF4, PCDHGB5, COL26A1, ATP7B, TMEM41A, RASL10A, ABI3, CXCL11, STAP1, ATP8B1, MEPE, HAL, NRBP2, RFC1, NOTUM, PDYN, TERB2, CRTAM, MYH13, TBC1D26, RAB44,
FAM180B, LRRC8C, GPR183, SLC17A6, PPP1R3E, UNC45B, CSAG1, SBSN, DNHD1, SMIM40, KCNRG, PTGDR, SELL, SCO1, RAD21L1, CX3CL1, SLC35B2, TECPR2, NLRP9, DHH, IL18R1, XIRP1, CHRM4, PRSS37, RAB41,
SLC38A3, CCDC170, IGFL3, GPD1, C1orf146, PRR18, MISP, SIRPB2, GPR61, ZNF503, ERMN, GRK1, CHRNA6, RASSF7, TMEM70, TMEM278, ATXN7L3B, CYP2D6, LCTL, DEFB109B, BSX, CEP44, TTC12, OR13A1, SAP30BP,
MFAP5, PLS1, HMX3, EIF4ENIF1, TMEM229A, PAGE2B, MS4A4A, DCST1, SPAG11B, NUPR1, IL17RD, VN1R2, ST8SIA5, RGS7, CEL, CCDC89, LOX, NEU4, LY6L, SELPLG, TRIM15, SEC14L3, MBTD1, ZNF792, TSPAN19,
OLIG1, FAM25G, CHMP2A, PLCXD3, C17orf107, EZHIP, IL12A, CLEC1A, VMO1, TMPRSS11E, POU3F2
